Gene list: CPC014 HCC515 6H-BRD-K04923131-10.0
Species: Homo sapiens
Database: Enrichr library LINCS L1000 Chem Pert
Set type: genes differentially expressed after treatment with a drug or compound
Resource: https://clue.io/

Up-regulated or higher (45):
- CCL25 (C-C motif chemokine ligand 25)
- ENDOU (endonuclease, poly(U) specific)
- HSF1 (heat shock transcription factor 1)
- PLXDC1 (plexin domain containing 1)
- ATP2B3 (ATPase plasma membrane Ca2+ transporting 3)
- CA3 (carbonic anhydrase 3)
- FAM234B (family with sequence similarity 234 member B)
- GDI2 (GDP dissociation inhibitor 2)
- DHRS7 (dehydrogenase/reductase 7)
- SLC30A10 (solute carrier family 30 member 10)
- TANC2 (tetratricopeptide repeat, ankyrin repeat and coiled-coil containing 2)
- C6orf62 (chromosome 6 open reading frame 62)
- ZNF451 (zinc finger protein 451)
- LIMCH1 (LIM and calponin homology domains 1)
- TRIM13 (tripartite motif containing 13)
- PCLAF (PCNA clamp associated factor)
- CDC40 (cell division cycle 40)
- NOS2 (nitric oxide synthase 2)
- APBB2 (amyloid beta precursor protein binding family B member 2)
- PLSCR2 (phospholipid scramblase 2)
- PPP1R7 (protein phosphatase 1 regulatory subunit 7)
- HEMK1 (HemK methyltransferase 1, mitochondrial release factors N(5)-glutamine)
- HNRNPA3 (heterogeneous nuclear ribonucleoprotein A3)
- IGKC (immunoglobulin kappa constant)
- DYNC2LI1 (dynein cytoplasmic 2 light intermediate chain 1)
- SPPL2B (signal peptide peptidase like 2B)
- TMEM132A (transmembrane protein 132A)
- CDH3 (cadherin 3)
- RFPL2 (ret finger protein like 2)
- UTP14A (UTP14A small subunit processome component)
- RNASEH2A (ribonuclease H2 subunit A)
- SYK (spleen associated tyrosine kinase)
- SH3BP5 (SH3 domain binding protein 5)
- HNF4G (hepatocyte nuclear factor 4 gamma)
- BTF3P11 (basic transcription factor 3 pseudogene 11)
- AOC2 (amine oxidase copper containing 2)
- C5 (complement C5)
- NCK2 (NCK adaptor protein 2)
- SPEN (spen family transcriptional repressor)
- TALDO1 (transaldolase 1)
- GUF1 (GTP binding elongation factor GUF1)
- EXT1 (exostosin glycosyltransferase 1)
- ITGA6 (integrin subunit alpha 6)
- SLC22A1 (solute carrier family 22 member 1)
- CORIN (corin, serine peptidase)

Down-regulated or lower (54):
- ARTN (artemin)
- CNTLN (centlein)
- ZNF862 (zinc finger protein 862)
- PPID (peptidylprolyl isomerase D)
- ILK (integrin linked kinase)
- ATP2C1 (ATPase secretory pathway Ca2+ transporting 1)
- PTPN13 (protein tyrosine phosphatase non-receptor type 13)
- PTPRF (protein tyrosine phosphatase receptor type F)
- OXCT1 (3-oxoacid CoA-transferase 1)
- IPO13 (importin 13)
- ATP6V0E2 (ATPase H+ transporting V0 subunit e2)
- ALDOA (aldolase, fructose-bisphosphate A)
- CORO1A (coronin 1A)
- EP300 (EP300 lysine acetyltransferase)
- PIK3R3 (phosphoinositide-3-kinase regulatory subunit 3)
- NRIP3 (nuclear receptor interacting protein 3)
- ZC2HC1C (zinc finger C2HC-type containing 1C)
- DAXX (death domain associated protein)
- DUSP3 (dual specificity phosphatase 3)
- DENR (density regulated re-initiation and release factor)
- BAHD1 (bromo adjacent homology domain containing 1)
- CASKIN2 (CASK interacting protein 2)
- GLRX (glutaredoxin)
- CAPRIN1 (cell cycle associated protein 1)
- CCL5 (C-C motif chemokine ligand 5)
- CALCRL (calcitonin receptor like receptor)
- AJAP1 (adherens junctions associated protein 1)
- ANKRD2 (ankyrin repeat domain 2)
- ANKRD12 (ankyrin repeat domain 12)
- CES3 (carboxylesterase 3)
- ZNF232 (zinc finger protein 232)
- ALOX5AP (arachidonate 5-lipoxygenase activating protein)
- SPAG7 (sperm associated antigen 7)
- SATB1 (SATB homeobox 1)
- CHIC2 (cysteine rich hydrophobic domain 2)
- MELK (maternal embryonic leucine zipper kinase)
- ALDH9A1 (aldehyde dehydrogenase 9 family member A1)
- CLEC1B (C-type lectin domain family 1 member B)
- CLN3 (CLN3 lysosomal/endosomal transmembrane protein, battenin)
- AGK (acylglycerol kinase)
- PCM1 (pericentriolar material 1)
- DNAH6 (dynein axonemal heavy chain 6)
- CD81 (CD81 molecule)
- PSME2 (proteasome activator subunit 2)
- TFDP1 (transcription factor Dp-1)
- HSPH1 (heat shock protein family H (Hsp110) member 1)
- ERG (ETS transcription factor ERG)
- STAT5B (signal transducer and activator of transcription 5B)
- GPATCH3 (G-patch domain containing 3)
- EHMT1 (euchromatic histone lysine methyltransferase 1)
- LSR (lipolysis stimulated lipoprotein receptor)
- EGFR (epidermal growth factor receptor)
- ARID3B (AT-rich interaction domain 3B)
- PPIC (peptidylprolyl isomerase C)
